# CPC006 PC3 24H-pf 750-80.0

Organism: Homo sapiens
Source: Enrichr library LINCS L1000 Chem Pert
Set type: genes differentially expressed after treatment with a drug or compound
Resource: https://clue.io/

Up-regulated or higher (90):
CRTC3 ASMT CA14 ATP1B1 NKAPD1 NNT ZC3H7B NFATC3 FBXO9 ALDH3A2 PTK2B RTN3 APMAP CREB3L1 BABAM2 ERLIN1 C10orf95 AKR1C2 CD55 EDA ADD3 CASP10 CCDC106 ATP6V1E1 IDH3A
CEP72 ASAP2 CEP76 TANC2 ATF1 HNRNPH3 PLEKHH3 APOOL CEP104 ATP5F1D BCL10 AASS PAX4 CCHCR1 ATG9A RAD50 ADCY2 PLCE1 GHR CPD AP1S1 CHCHD7 IL22RA1 COL4A3 CCND1
AAK1 AMIGO2 BIRC2 FBXL12 CCND2 CBLL1 HLA-DRA HSD17B11 CDHR1 DCAF11 CYP2W1 ADH5 SNCA DNMT3L PTBP2 C2CD5 DNAI2 DICER1 DNAH3 UGT8 APOE BCKDK CDC14A TALDO1 MAIP1
FLJ42627 LINC03124 GK ZNF148 CRY2 ASRGL1 ABCA4 TAF1A IL4R CHRNA9 JPT2 IGFBP1 AFF1 DNTTIP2 FBXW10B

Down-regulated or lower (25):
DPP6, IKBKE, ACTR5, ARL1, OXCT1, CNOT4, EED, CDKL5, CLDN11, CYP2A7, H2AC6, AMD1, KIFBP, JADE2, CPOX, BMP1, PPWD1, LHCGR, CAPRIN1, CAPNS1, NCK2, EXOSC2, ATP2B2, CDC16, FPR2
